CPC013 HT29 6H-BRD-K18163752-10.0
Homo sapiens, Enrichr library LINCS L1000 Chem Pert

Set type: genes differentially expressed after treatment with a drug or compound
Resource: https://clue.io/

Up-regulated or higher (76):
HEBP1, PMPCA, CD81, ERGIC3, TCERG1, ST3GAL6, CDH3, POLD4, SYNGR3, MAIP1, CLDN7, CASKIN2, APOE, CD40, SH3BP5, GYS1, HLF, CLN3, EPOR, AMT, GRID2, RARB, ARRB2, EPS8, HSP90B1,
CRY2, ARHGEF3, PNLIPRP2, CAPRIN1, ALDH18A1, APEH, PMP22, BATF, JUN, COL8A2, STX1A, MNAT1, DTL, NALF2, MBNL2, ERLIN1, KANSL1L, METTL4, CEP76, DICER1, PHGDH, ATP6V0E1, ADH5, NR2F6, CPED1,
C2orf68, CEP97, RAC2, NPBWR2, ANKRD12, DRD2, CDHR1, NOC2L, DHX29, EP300, PROS1, AMZ2, KCND3, ITGB3, RPAP1, C11ORF48, CCL25, APBB2, DCAF10, PTK2B, ADRA1A, C2CD5, AASS, ESR1, ASRGL1,
ALDOB

Down-regulated or lower (18):
- ALDOA (aldolase, fructose-bisphosphate A)
- AMN (amnion associated transmembrane protein)
- ASMT (acetylserotonin O-methyltransferase)
- AURKA (aurora kinase A)
- B4GALT7 (beta-1,4-galactosyltransferase 7)
- CCNC (cyclin C)
- CLEC1B (C-type lectin domain family 1 member B)
- CPOX (coproporphyrinogen oxidase)
- EN2 (engrailed homeobox 2)
- ITIH4 (inter-alpha-trypsin inhibitor heavy chain 4)
- MAPKAPK2 (MAPK activated protein kinase 2)
- NR4A3 (nuclear receptor subfamily 4 group A member 3)
- PLCB3 (phospholipase C beta 3)
- PRR16 (proline rich 16)
- RECK (reversion inducing cysteine rich protein with kazal motifs)
- SMYD3 (SET and MYND domain containing 3)
- SYNRG (synergin gamma)
- TP53BP1 (tumor protein p53 binding protein 1)
